Silenced gene: FARS2
Species: Homo sapiens
Database: CM4AI KOLF21J CRISPRi Gene Perturbation Atlas, Harmonizome

Up-regulated genes (250):
RPS17, DNMT3L, HTATSF1, MMP10, CNGB1, SCGN, BAHCC1, DRC7, LURAP1L, TRIM8, RAB6C, FASTKD1, DHRS9, CHAD, PENK, SNX18, PRPH, RPS25, RPS18, OR2AG1, TIE1, EIF4E3, RBM17, ANKRD33, PLEKHB2,
ROPN1, PNPLA1, CHRND, GLYATL3, UTS2R, SLC6A13, STAG2, RGPD1, SOX1, TH, SNIP1, SPOCK2, SRMS, CMTM2, KLK7, FREM1, SLC35G5, OR5V1, PLCXD3, GPX6, OTUD6A, TMEM213, SPINK4, TRIM74, KHDC3L,
OCSTAMP, AGAP5, CASP4, THPO, DNAAF1, CHRNB3, APLNR, SKP2, NUDT15, SGCA, AOC3, OC90, TEX26, KCNJ13, PDC, IBA57, POP1, NT5DC4, LOC122526780, ELOVL1, CHRD, HBG2, H3C14, RFX1, FADS2,
FGD2, H3C3, FMO2, MPHOSPH8, SLC37A2, FZD2, SELE, ASAH2, CHPF2, ZNF608, MRPS14, HORMAD1, TRIM60, CD8A, SNRPB2, LGALS12, EFCAB9, SPATA31H1, RPE65, ERVV-1, RSAD2, CLEC18B, SYT5, OTC, XAF1,
ADGB, UQCRH, IRF5, CIITA, SCN2A, EIF3L, MTFMT, AMTN, OPRK1, PTMA, TAFA3, PTP4A1, GUCY1A1, ZNF829, DDTL, SULT1A1, BPIFB1, SVOP, RBM24, GPR25, KCNV1, SULT6B1, CTPS1, SELPLG, CCN3,
PIGBOS1, CDK20, ATP5MGL, PCDHGB2, PLAAT2, STMND1, MROH2A, NIPAL4, KIAA1755, CFAP97D2, RPS6, GHITM, PLGLB2, HNRNPA3, SLC22A24, CHCHD6, SOAT2, RUFY4, FURIN, MAPRE3, CELF3, PCBD1, ARL13A, GRAPL, DHCR7,
CLEC5A, CARD9, PLAC8L1, CLNK, CCDC9B, MORC1, WDR77, MEIOSIN, TSEN54, POLR2J, DBI, INO80C, OSGEP, PLPP4, GJA3, KCNN4, PCDHGA11, ZIC4, ZNG1C, ADAM21, SPDEF, MKRN3, APOD, GJC2, OOSP3,
H4C1, PSG3, APOBEC3H, UMOD, ITK, VPS28, PHOSPHO1, SLC6A4, C1orf141, HEATR9, HEXB, SPINDOC, TMEM233, CAMK2B, TMEM60, UBE2F, TRPC5OS, SLC28A1, C15orf40, P2RY13, GPR55, FCRL5, MSANTD1, ADRB3, NIT1,
GAD1, LAMP5, HLA-DPA1, GNG8, TAS1R3, SERF2, NAA11, CPLX4, FDX2, PPM1N, ELN, DOK7, INHBC, PRSS57, OR8A1, UBE2V1, SFTPB, GIPC3, TRIM22, CELA2A, TAS2R5, HEPN1, NR4A2, APOL3, SLC34A3,
PRM1, MAP1LC3B2, MUSK, TAS1R2, C8orf90, C20orf204, GNG2, BHLHA9, PPAT, MEP1B, PABPC1L2B, ASB15, CKS2, RNASEL, TMEM31, TCHH, LMAN1L, NME6, B4GALNT2, ZNF726, NAALAD2, DAPL1, IL19, CDKN2C, PCDHGA7
